Organism: Homo sapiens
Source: Enrichr library LINCS L1000 Chem Pert
Set type: genes differentially expressed after treatment with a drug or compound
Resource: https://clue.io/

Up-regulated or higher (94):
A2M, ACKR3, ADAMTS1, AKAP8, ALDH7A1, AMFR, ASS1, ATF3, BEX4, BHLHE41, C1orf54, C1R, C1S, CCL20, CD52, CDH1, CHI3L1, CLEC11A, CLU, COL5A2, CPE, CRABP2, CSTA, CTTN, CXADR,
CXCL13, CXCL8, DCUN1D4, DEFA4, DPT, EGFL6, EGR1, EGR3, ENPP2, EPB41L3, FABP5, FASTKD5, FOXF1, FRZB, GADD45A, GLIPR1, GNAS, GPC3, GPM6B, GPNMB, HLA-DQA1, HLA-DQB1, HMOX1, HSPA6, ID3,
IGFBP2, IGFBP3, ITM2C, JAG1, KLHL24, KRT5, LAMC1, LGMN, MARCHF6, MDK, ME1, MECOM, MMP9, MXI1, MYC, NOLC1, ORM1, PELI2, PLPPR4, PLTP, PRKCB, PTPRC, RPL37A, SCGB1A1, SDC3,
SELENBP1, SERPINF1, SFN, SLC7A11, SPON1, SSPN, STEAP1, STXBP6, SUPV3L1, TBX2, TENT5A, TF, TICAM1, TRIM36, TSPAN6, WASF3, WLS, ZBTB10, ZNF136

Down-regulated or lower (68):
ACTA1, AGR2, ANXA4, ARFIP2, ARHGEF12, BNIP3, BRCA1, CASC3, CCNA2, CD55, CEP55, CLIC3, CLTA, DDIT4, DKK1, DLGAP5, EIF2AK2, ETV1, GALNT10, HOXB7, HOXC6, ICAM2, ID1, IGHM, KIF20A,
KRCC1, KRT7, MAP3K5, MAP7, MCM3, MELK, MET, MRPL12, MTUS1, MUC5B, MYL1, NMI, NNMT, NRN1, NRP1, NT5E, OSBPL3, OXA1L, PDS5A, PLAAT3, PODXL, POLG2, PPP3CA, PSMG1, PTGES,
RARRES1, RRM2, SLC16A3, SLN, SMC4, SPDL1, STAR, SUV39H1, TBC1D4, TIMM9, TNFSF10, TNNC1, TOR1A, TSPYL5, TUBB6, VCAN, YWHAE, ZNF638

Gene list: LJP006 MDAMB231 24H-AT-7519-0.37
